# Competition Interspecies Chimerism Distant GSE142394 1

Organism: Homo sapiens
Source: Enrichr library RNAseq Automatic GEO Signatures Human
Set type: genes differentially expressed between conditions of a GEO RNA-seq study

Up-regulated or higher (250):
SERINC5, GJB3, GAL, SLFN13, SERPINB6, B3GNT5, SPAG9, VEGFA, PNMA2, ALDH1L2, SESN2, RBP1, MMP14, MYO1C, ADAMTS9, ATF3, GARIN1B, CXCL14, RND1, TNFAIP2, TAC1, EPHA2, SH2B3, SLFN5, MAFF,
RGS3, IDS, CAV2, TMCC1, SEMG1, CNTNAP3, LAMC2, IFNGR2, NTAN1, USP53, IL27RA, FOSL1, INHBE, BHLHE40, OSMR, ITGA3, ELL2, ITPR3, ZNF516, NFKBIE, USP3, NFKB2, SCARF1, PDGFB, ZC3H12A,
NTNG1, MYOCD, WNT10B, PPP1R13L, JOSD1, HPCAL1, DACT1, CD44, CCDC50, CAPN2, MAST4, RIPOR1, PLP2, LEFTY1, HLA-B, ATP2B4, PTPRN, AXL, PLEKHG3, ITGA5, CHAC1, TES, KCNG1, S100A10, CYP27A1,
TDRD7, JDP2, DIPK1A, TOX2, ZFP36, CLMB, RAB31, MET, VLDLR, PCK2, ITGA9, F2RL1, CDC42EP4, CDKN1A, PAQR3, FOSL2, HIVEP3, RELB, CCN1, MAP3K14, FLNC, ITGA2, FHL2, ALDH2, SPNS2,
ELF1, PRNP, F2R, KIF1A, EPB41L3, ADAM9, SMOX, CRTC3, CBFA2T3, SNX30, MCTP1, MICALL1, NFKB1, RHOB, CORO2B, SPSB1, CDK6, MYL12A, RIN3, PPP1R18, SHTN1, NUAK2, TCHP, LGALS1, PHF24,
NAV3, IER3, FRMD6, DUSP10, GULP1, EHD2, PLAU, STC2, EGFR, ELK3, SDC4, PPP1R9B, MATN3, PDLIM2, AHNAK2, FGFRL1, CH25H, TRIM8, HES4, ERO1A, SLC7A11, MYH9, SLC16A3, RRAS, ROR2,
KLF6, METRNL, CASP3, MYOF, CARS1, PXDC1, STAC, SLC9D1, CORO1C, NFATC1, GALNT8, CSRNP1, SMURF2, PPP1R15A, LARP6, IL6ST, IFFO2, SBNO2, SYNPO, SDCBP, PPP1R2, KDM6B, STX3, SFN, ANKRD33B,
SH3PXD2A, KATNBL1, WWTR1, ADM2, PHLDA2, TMEM154, MICAL2, TNFAIP1, NDRG1, AHNAK, MAB21L4, TAGLN2, HDAC9, VIM, STARD13, KMT5A, DDIT4, ATF4, IL6R, OCLN, EMP3, ELF4, OPTN, SEMA7A, TFAP2C,
BNC1, NFKBIA, ATXN1, EPS15, DSP, THSD7A, FADS3, LSAMP, VAT1, ICAM1, GPC1, PIK3CD, BACH2, EBI3, RFFL, WNT7A, RPS6KA3, WEE1, ITGAV, MCAM, GADD45A, C22orf23, TPPP3, NOS3, ANTXR2,
SERPINE1, IL11, SAMD4A, MMP9, RBM24, PRICKLE3, TRIM47, TSC22D3, HBEGF, VEZF1, SVIL, ZNF518B, HABP4, CALD1, JUNB, RBMS2, CTTNBP2NL, ITGB1, HERC4, FKBP9, PHLDA1, STMN2, CAPG, OLFML3, JUN

Down-regulated or lower (250):
ABCA1, ABCB9, ABHD12, ACAD8, ADAMTS8, AJAP1, AKAP1, AKIRIN1, ALG6, ANOS1, APC, APELA, ARHGAP35, ARHGAP45, ARNT2, ARRDC3, ARV1, ATXN7L1, AZIN1, B3GALT1, B3GAT1, BBS4, BTBD17, BUB3, C16orf89,
CCDC141, CD24, CDIP1, CDK12, CECR2, CH507-9B2.3, CHD8, CHML, CLC, CNNM3, CNTN2, COL26A1, COL2A1, COQ8A, CPLX2, CRIPTO, CRIPTO3, CRLF1, CTTNBP2, CYP2S1, DBP, DDX25, DDX46, DGKK, DHFR,
DHRS2, DHX9, DIPK2A, DISP3, DNAH3, DNMT3B, DPF1, DPYSL2, DPYSL4, ELAVL2, EMX1, ERBB2, ESRP1, FAM117B, FAM124A, FAR2P4, FGFR2, FKBP4, FOXD3, FOXH1, FOXJ1, FOXO4, FXYD7, FZD7, GDF11,
GDF3, GID8, GLB1L2, GLB1L3, GPAM, GPCPD1, GRHL2, GRHL3, GRIA4, H2AC6, HAPLN3, HESX1, HMG20A, HMGN2, HSPH1, HTRA1, IFT70B, IGF2BP1, INKA2, IQSEC2, ITPK1, JADE1, KAT6B, KAT7, KBTBD7,
KCNN2, KIF26A, L1TD1, LFNG, LIG1, LIN28B, LINGO1, LMNB1, LPL, LRAT, LRP11, LRRC4, LRRC55, LRRTM1, LRRTM3, LRRTM4, LZTS1, MAPRE2, MATR3, MCM6, MEGF10, MLEC, MMRN2, MSH6, MT1E,
MT1F, MT1G, MT1H, MT1X, MT2A, MTA3, MYCN, NASP, NEFM, NLGN3, NLGN4X, NPR1, NR6A1, NREP, NSD1, NSG1, NTRK3, PBX1, PCDH1, PCDHB2, PCNA, PDE3A, PDE4B, PDE4DIP, PDZD4,
PIMREG, PLEKHA6, PLPP3, POLR2A, POLR3G, POP1, POU3F1, PPARGC1B, PPP1R1B, PPP2R2B, PRR12, PRRT3, PSPC1, PWWP2A, RAB3A, RAB43P1, RABGAP1L, RARG, RBFOX3, RBPJ, RCOR2, RFLNA, RGMA, RGS5, RIF1,
RNF138, ROR1, RORB, RP11-54F2.1, RUNX1T1, SALL2, SCAMP5, SCAP, SCRT2, SEPHS1, SEZ6, SFRP1, SFXN2, SHANK1, SLC16A10, SLC22A23, SLC27A2, SLC29A1, SLC30A1, SLC6A8, SLC7A3, SLITRK1, SOBP, SORBS2, SOX12,
SOX13, SOX9, SPHK2, SPIB, SPIN2B, SRCAP, ST6GAL2, ST8SIA3, STON2, SYN1, SYT10, SYT4, TAF1, TAFA5, TERF1, TFDP2, TGIF2, THYN1, TICRR, TLN2, TM4SF18, TM7SF2, TMEM121B, TMEM132B, TMEM237,
TMEM59L, TNRC6B, TNS2, TNS3, TRERF1, TSPAN4, TTC39C, UNC13A, UNC5B, UNC5C, UNC79, USP51, UTP20, WDR35, XPO4, YLPM1, ZBTB12, ZDHHC22, ZDHHC23, ZFHX2, ZMYM3, ZNF638, ZNF66, ZNF738, ZNF860

Study: GSE142394
